CRCGN015_HEPG2_48H:G07
Homo sapiens, Harmonizome dataset Carcinogenome Chemical Perturbation Carcinogenicity Signatures

2-chloroacetophenone 101.98 um perturbation at 48 h in HEPG2 (Carcinogenome)

Set type: small molecule perturbation
Association: gene-small molecule perturbation associations by differential expression of gene following small molecule perturbation
Measurement: gene expression by L1000 assay

Increased expression (12):
MOK, GSTZ1, DNMT3A, CEBPD, MPZL1, GAPDH, FZD7, DPP3, PARL, BYSL, RABL3, COX16

Decreased expression (11):
- TM9SF3 (transmembrane 9 superfamily member 3)
- HSD17B11 (hydroxysteroid 17-beta dehydrogenase 11)
- THAP11 (THAP domain containing 11)
- JMJD6 (jumonji domain containing 6, arginine demethylase and lysine hydroxylase)
- FCER1A (Fc epsilon receptor Ia)
- LOC124907782 (dual specificity protein phosphatase 22)
- DNAJC15 (DnaJ heat shock protein family (Hsp40) member C15)
- AURKB (aurora kinase B)
- ITGAM (integrin subunit alpha M)
- EVI2B (ecotropic viral integration site 2B)
- PIM2 (Pim-2 proto-oncogene, serine/threonine kinase)
